Set: S100A11
Organism: Homo sapiens
Source: Harmonizome dataset CM4AI KOLF21J CRISPRi Gene Perturbation Atlas
Set type: gene perturbation
Association: gene-gene perturbation associations by differential expression of gene A following perturbation of gene B
Measurement: gene expression by RNA-seq
S100 calcium binding protein A11. The protein encoded by this gene is a member of the S100 family of proteins containing 2 EF-hand calcium-binding motifs. S100 proteins are localized in the cytoplasm and/or nucleus of a wide range of cells, and involved in the regulation of a number of cellular processes such as cell cycle progression and differentiation. S100 genes include at least 13 members which are located as a cluster on chromosome 1q21. This protein may function in motility, invasion, and tubulin polymerization. Chromosomal rearrangements and altered expression of this gene have been implicated in tumor metastasis. [provided by RefSeq, Jul 2008] (NCBI Entrez Gene Database, 6282)

Increased expression (196):
PCDHGA11, TTC16, SLC6A1, OR51M1, ZEB2, TAL2, BEST3, LANCL3, TLR9, HACD1, C17orf58, BPIFC, TIGD3, TRADD, DAND5, OR2T8, FNDC1, ABCA13, RNF227, DNAH8, DMP1, MORC1, OTOP2, TNFSF15, SLC25A13,
SPDEF, ECRG4, GJA3, AGTR1, CLEC12A, LRRD1, GFRA4, ALB, SACK1E, PCDHGB3, SIRPB2, C1GALT1C1L, S100A2, LGI1, CX3CL1, ZNF556, NAA11, BSX, NRROS, RFPL3, TNIP3, GIMAP4, MYOM2, GNG13, SIGLEC7,
LILRB3, HSD3B2, HBM, MS4A6E, SYCP2, WNT9B, OR7D2, ABCA8, ARMCX5-GPRASP2, MUSTN1, SPRR2A, STX11, RD3, TRPC7, MYH8, SLC7A13, VSIR, CLXN, CFAP119, CGB3, H2BW1, TMEM270, ZAR1L, LRRC72, KLHL38,
PTPRH, MAP1LC3C, VGLL2, CLDN9, TRIM60, CLEC3A, OLAH, CYP3A4, DMBX1, SH3TC1, PIWIL3, SPDYC, GSC, NR0B1, UTS2, FGFBP2, SPATA31F1, TTC9B, TIGIT, P2RX2, EGR2, KCNC2, PDCD1, AGR3, MC5R,
HUS1B, ASTL, CARD6, EPO, AMER2, FSHR, HHIPL2, A3GALT2, CYP26B1, COMP, CDH10, CPA3, BPIFB1, FAM163A, HSPA1L, CTAGE9, SPATA31E1, CRYBB2, ETNPPL, SERPINB10, CHI3L1, MS4A1, SUPT20HL1, APOL6, ITGA10,
NLRP9, IBSP, MAGEC3, CTRB1, HMGB4, CLEC18B, TMEM255A, SLC17A1, BOLA2, NMUR2, NCR2, GJC2, LRRC26, CLEC14A, LRRC38, KIF12, TMEM45B, SCNN1A, TMPRSS13, TMPRSS15, GRAPL, ABCD2, VAV1, PPP1R3G, BRAF,
MMP12, SLC38A5, FOXG1, ZNF226, VWC2L, LIX1L, CD52, ACTA1, NLRC3, CRYM, VRK2, SLC26A6, LAMA1, ITGB1BP2, CORO6, ANKRD42-DT, VEGFD, ZFP92, COL4A5, KDM4B, SGCG, AASS, LSM6, NCKIPSD, RABL2A,
SCN4B, IFIT3, ZNF8, TSBP1, PRUNE1, GARNL3, CA10, FBXW8, CCDC3, GIT2, ZNF713, PTK2B, IRF2BP2, GPT2, CHMP1A, TSTD1, RGN, EHBP1L1, ACADM, ZC3H12B, DPY19L3

Decreased expression (81):
PYCR3, SHOX, ZBTB35, S100A11, CYP2C19, DNAI2, IRF4, CNGA4, ARHGEF16, THUMPD2, TMEM121, MRO, B3GNT3, ASGR2, SMIM41, ZNF804B, SLC10A6, A1CF, CCDC38, FRK, TRPV5, PIGZ, SIX4, TRAP1, TRIM15,
CCL5, SLC30A1, GABRA4, TMEM235, S100G, SLC39A4, IP6K3, ALAS2, TCAP, PRAM1, SCUBE1, STAT5A, SLC17A3, CRHR1, CFP, BAHCC1, ZNF695, CD38, SLC44A4, KCNJ2, C10orf95, PRKD2, C4orf51, TST, APOM,
INSL3, FOXO3B, ASRGL1, TMEM161B, MPI, ZNF341, ATF7, TMPO, USP28, CELF2, AKAP11, PHGDH, SETD9, RGP1, EXT2, POP7, FEN1, UNC119, GABRG1, TUBA8, NRBP2, MPC2, ZNF143, PRKRA, MGARP,
VMAC, KCNG2, RARRES1, TEAD1, SERPINH1, ABCA7
